BRD-K33272502_DG-041_SW948_6.0_h_40.0_um
Homo sapiens, Harmonizome dataset LINCS L1000 CMAP Signatures of Differentially Expressed Genes for Small Molecules

Set type: small molecule perturbation
Association: gene-small molecule associations by differential expression of gene following small molecule perturbation
Measurement: gene expression by L1000 assay

Increased expression (91):
CFD, PRKAR2B, SLC7A11, PMP22, PCP4, CPA3, SERPINB5, RPS4Y1, KDM5D, DMAC2L, GPNMB, 1060P11.3, GADD45B, PHGDH, FAM107A, BEX4, EGFR, TMEM47, CYP4B1, CHN1, CXCL8, AARS1, PDZK1IP1, COG5, FZD6,
ARHGEF2, MMP1, H1-0, CHAC1, S100P, MAFF, ASNS, TSC22D3, NAMPT, HMOX1, TMEM158, GRB10, FHL2, NEBL, IFRD1, GFPT1, CSTA, PTX3, F3, VEGFA, RNASE4, CEMIP, PIK3CA, TPD52L1, TBX3,
NRGN, APOD, ZBTB16, FADS1, MSMB, SIK1, RIOK3, SOSTDC1, ATF3, IRS2, HBB, FOSL1, NIBAN1, TIPARP, CDKN1A, TPD52, IGFBP3, WNT5A, NNMT, ADM, IL1R2, EZR, CD55, ETS2, TFF1,
PERP, DDIT3, CCN1, RCAN1, IGFBP5, CEBPG, EIF1AY, SERPINB2, IER3, ANXA1, EGR1, IGF2BP3, GADD45A, MME, NFIL3, TACSTD2

Decreased expression (32):
ADGRA3 CEACAM1 CHST15 COL11A1 COL5A1 CRELD2 CXCL13 DYNLL1 GNAS HSPA1A HSPA8 IGKC IGKV1-5 IGL IGLV2-23 IRF8 KCTD12 LAMP5 LONP2 MFAP2 NAT1 NID2 NT5DC2 PAFAH1B3 PDIA3
POSTN QPRT SLC16A3 TBC1D9 TMEM97 VCAM1 XIST
